# dimenhydrinate

Organism: Homo sapiens
Source: Harmonizome dataset LINCS L1000 CMAP Chemical Perturbation Consensus Signatures
Set type: small molecule perturbation
Association: gene-small molecule associations by differential expression of gene following small molecule perturbation
Measurement: gene expression by L1000 assay

The diphenhydramine salt of 8-chlorotheophylline. Its effects are similar to those of diphenhydramine, but it is less potent. It was thought that by combining the antiemetic effects of diphenhydramine with the mild stimulant effects of 8-chlorotheophyline, the extreme drowsiness induced by the former would be mitigated. However, the sedation caused by diphenhydramine is considerably stronger than the stimulation caused by 8-chlorotheophylline. Dimenhydrinate is used mainly as an antiemetic in the prevention and treatment of motion sickness. (Chemical Entities of Biological Interest Ontology, CHEBI_4604)

Increased expression (12):
- TOMM34 (translocase of outer mitochondrial membrane 34)
- KLHDC2 (kelch domain containing 2)
- SLC5A6 (solute carrier family 5 member 6)
- NFKB2 (nuclear factor kappa B subunit 2)
- PRPH (peripherin)
- LINC00574 (long independently transcribed non-coding RNA 574)
- KIF3C (kinesin family member 3C)
- ZNF318 (zinc finger protein 318)
- EPB41L4B (erythrocyte membrane protein band 4.1 like 4B)
- CRK (CRK proto-oncogene, adaptor protein)
- TAGLN3 (transgelin 3)
- TUBB4B (tubulin beta 4B class IVb)

Decreased expression (7):
- ZMYM2 (zinc finger MYM-type containing 2)
- CEBPD (CCAAT enhancer binding protein delta)
- TSPAN4 (tetraspanin 4)
- TFF2 (trefoil factor 2)
- CACNA1D (calcium voltage-gated channel subunit alpha1 D)
- MAP7 (microtubule associated protein 7)
- TRMT44 (tRNA methyltransferase 44 homolog)
